# Subcutaneous Inguinal Hlx Littermate GSE78143 1

Organism: Mus musculus
Source: Enrichr library RNAseq Automatic GEO Signatures Mouse
Set type: genes differentially expressed between conditions of a GEO RNA-seq study

Up-regulated or higher (250):
Trhde, Tinag, Slc60a2-ps1, Msc, Cd63, Acvr1b, Fign, Eepd1, Slc16a12, Hpgd, Prps1, Abcc3, Trpv1, Cyp2f2, Serpina3n, Arid5b, Tgfbi, Bche, Srpx2, Unc5a, Psat1, Clmn, Glra1, Cachd1, Man2b1,
Cfb, Kif13a, Heph, Hexb, Tshr, L3mbtl3, C4b, Eeig2, Rasgrf2, Esyt1, Igkv1-110, Maged1, Clec12a, Sucnr1, Cpne2, Serpina3m, Rhobtb1, Dapk1, Ncam2, Chml, Mtss2, Pcdh7, Tmem182, Arvcf, Mmp3,
Lpcat1, Alkal2, Chrdl1, Rnasel, Myh10, Rbp4, Gldc, Mlana, Arhgap23, Cdo1, Pdgfc, Serpina3c, Rgs7bp, Sntb1, Slc7a10, Pbx1, Bcar3, Ywhab, Kcns3, Gpr156, Nrxn1, Clstn2, Sbsn, Oxtr, Ffar2,
Chst1, Vnn3, Slit3, Rassf4, Jag1, Lrch1, Lilra6, Prkaa1, Ccdc80, Hoxd9, Ighv1-22, Enpp2, Tmem98, Fgf10, Taf9b, Nmnat3, Pros1, Glis3, Ggt5, Plagl1, Ndrg1, Cd68, Gm15519, Folh1, Prr16,
Rab32, Galnt15, Atp2b4, Pank3, Matn2, Igkv4-86, C1s1, Vtn, Thbs2, Adcy5, Paqr4, Lhfpl2, St6galnac5, Cacng7, Prlr, Rgl1, Stk39, Cfp, Plppr3, Ar, Ppfibp1, Tcaf1, Tnrc18, Baiap2l2, Cldn22,
H2-DMb1, Rad50, Clmp, Dmrt2, Bmf, Topaz1, Man1a, Cep70, Mgst3, Igha, Mmrn1, Klhl2, Cmklr1, Ldaf1, Retnla, Elavl2, Raver2, Antxr2, Ednra, Htra1, Ston1, Slc5a3, Ankef1, Sec16b, Dolpp1,
Mc2r, Stard5, Dpt, C1qtnf7, Hgf, Sema5a, Ccnd2, Litaf, Hspd1-ps4, Lyz2, Gsn, Mylip, Fmr1, Apcdd1, Pcsk6, Fgfr2, Rasa2, Opn3, Dtx4, Fbxl4, D430019H16Rik, Podn, Gda, Btnl9, Ghr,
Gm20547, Pxdc1, Trf, Lpgat1, Serpinb8, Kcne5, Lrrc4, B3galt1, Dock11, Efr3a, Plekha5, Gnai1, Glb1l2, Traf3ip2, Pak3, Wasf1, Adipoq, Rasa3, B3galt2, Tspan7, Kcnj15, Tsc22d3, Dram1, Ctsk, Usp35,
Sult1a1, Alb, Sulf2, Tmem278, Mcam, Cers6, Nr3c1, Ly6d, Alcam, Nid2, Igfbp7, C2, Isoc1, Agt, Ntm, Pik3r1, Auts2, Cpne8, Cyp2j9, Arap2, Slc43a1, Lpar4, Abi3bp, Oat, Glb1,
Uap1l1, Myo1d, Pid1, Slc2a13, Pik3cb, Gm5460, Pdzrn3, Morc4, Tanc1, Mccc1, Ffar4, Retn, Gca, C9orf72, Dennd2b, Rhbdl1, Gstt1, Vegfd, Foxred2, Slc3a2, Nnt, Camk1, Snn, Smoc1, Lgals12

Down-regulated or lower (250):
Abcd3, Acaa2, Acadl, Acadm, Acads, Acadvl, Aco2, Acot11, Acot13, Acsf2, Acsf3, Acsl5, Acss1, Adprhl1, Adss1, Afg1l, Afg3l2, Agl, Ahcyl1, Aifm1, Akap1, Akr1b10, Aldh5a1, Atat1, Atp4b,
Atp5f1b, Bbln, Bola3, Ca14, Cebpb, Cerkl, Ces2e, Cgnl1, Chchd10, Chkb, Chrnb2, Ciapin1, Cidea, Clic5, Clpb, Clstn3, Clybl, Cntnap1, Coa5, Coq10a, Coq6, Coq8a, Coq9, Cox5a, Cox5b,
Cox6c, Cox7a1, Cox7b, Cox8b, Cpn2, Cpt1b, Cpt2, Crls1, Cryz, Cxcl14, Cyc1, Cyp4v3, Dagla, Ddo, Decr1, Decr2, Dhrs4, Dlat, Dlst, Dmrtc1a, Ech1, Egln1, Eno1, Entpd4, Entpd4b,
Entpd5, Etfdh, Etfrf1, Fbp2, Fer1l6, Fh1, Gatd3a, Gfm1, Ghitm, Gk, Gm10053, Cycs, Gm13341, Gm14760, Gm4076, Gm5537, Gnao1, Gpd1, Gpd2, Gpi1, Grk3, Hadh, Hadha, Hadhb, Hapln4, Hlx,
Hsdl2, Hspa4l, Hyal1, Idh3a, Idh3b, Idh3g, Immt, Impa2, Itga1, Itih4, Itpk1, Itpr1, Itpr2, Itprid2, Kcnk3, Kdg4, Khdrbs3, Kng1, Lctl, Ldhb, Ldhd, Dld, Letm1, Letmd1, Lipa, Lrpprc,
Lrtm1, Ltbp2, Lurap1, Lynx1, Mab21l2, Mapt, Me3, Mecr, Mical2, Mims1, Mipep, Mmaa, Mpc1, Mpc1-ps, Mrpl16, Mrpl39, Mrpl42, Mrpl50, Mto1, Mtor, Mtrnr2l7, Mtus1, Mtx2, Myo5b, Ndrg3,
Ndufa10, Ndufa6, Ndufa9, Ndufab1, Ndufb6, Ndufb8, Ndufs1, Ndufs2, Ndufs6, Ndufs8, Ndufv1, Ndufv2, Nectin2, Nrp2, Ntrk3, Nudt13, Ogdh, Opa1, Oplah, Orm3, Otop1, Oxnad1, Pafah2, Pald1, Pank1,
Pccb, Pde4a, Pde8a, Pdha1, Pdhx, Pdk1, Pdk2, Pdk4, Pdp2, Pfkl, Pfkm, Pgam1, Pgk1, Phkb, Phospho1, Pkm, Pkn1, Plin5, Pm20d1, Pmpcb, Pnldc1, Prex2, Ptcd3, Ptgr3, Rap1gap,
Rmdn1, Rnf152, Rsph3a, Rtn4ip1, S100b, Scn1b, Sdha, Sdhc, Sec14l4, Sgo2a, Shmt1, Shtn1, Sirt3, Slc16a1, Slc22a2, Slc25a20, Slc25a42, Slc25a51, Slc60a2a, Sod2, Sorcs2, Spata17, Spg7, St6galnac6, Stau2,
Stom, Stradb, Sucla2, Suclg1, Suox, Tmem143, Tmem14c, Tmem37, Tmem65, Tmlhe, Tspan18, Tuba8, Txnrd2, Ucp1, Ucp3, Uqcr10, Uqcrc1, Uqcrc2, Uqcrfs1, Vars2, Vwa8, Ybx2, Zfp982

Study: GSE78143
